Idh3A Ko Rna-Seq GSE115364 1
Homo sapiens, Enrichr library RNAseq Automatic GEO Signatures Human

Study: GSE115364
Set type: genes differentially expressed between conditions of a GEO RNA-seq study

Up-regulated or higher (250):
COL7A1 NCR3LG1 SFN ILDR2 ARHGEF40 CSAG1 COL1A1 STEEP1 MCOLN3 AQP3 FSTL1 BCAS4 CDKN1A PABIR2 ATP9A NR3C2 COL5A1 GRB7 KRT17 TNS2 MAP7D3 DUSP1 S100A4 MMP24 GSN
RAB3IP ATP6AP1 ZNF275 DSC2 HMGCS1 ZDHHC11B INSIG1 APLP1 TRIM29 MAL2 ZDHHC23 WNT5A DDB2 TPPP FLNA HEG1 QSOX1 IFT57 SPIN4 AHNAK2 SYTL4 VPS35L PAPPA2 BMERB1 BRD9
CD24 SSR4 G6PD ANXA3 NFATC2 TBC1D2 DOCK3 NPC2 INA ANXA8 KDELR1 ACSS2 MEGF9 LRRK1 SLC9A6 NAV2 SMARCA2 GRN GNAO1 SORCS2 EBP ARHGAP23 F8 PLXNA3 LDOC1
IDS HSF4 PHLDB2 CSPG4 PDE2A KCNQ1 SATB1 AXL MAP3K12 MYO5B GALNT1 SPINK13 CAV1 BOD1L1 ALCAM PTGDS TRIP13 ANKRD33B NEURL1B ADAMTS5 LAMA1 GABRQ VASH1 NOS3 MRAS
TCP11L1 PBXIP1 ETS2 ALS2CL RPL22L1 EXOC3 FUCA1 MARCHF8 MME TCEAL3 HTATSF1 KRT7 KCTD12 CTAG2 SOCS3 FBN1 GPR63 GDA TSPYL4 ZXDB TRIM38 ANXA8L1 ABTB1 UBE2A SMARCA1
BAG1 TSHZ2 PPIC TM4SF1 TNNC1 HOXA13 ALDH3A2 SLC9A3 CYBRD1 CXCR4 DGKA SLC25A27 LIMK2 SLFN5 TCF19 CELSR3 THBS1 OLFM1 LGI2 SCGB3A2 NQO1 B3GNT9 KRT80 ZSWIM8 TUBA1A
RTL8C ADRB2 L1CAM SMOC1 CPLANE1 MPP1 SDHA SORT1 FAM111A ADGRA3 GLP2R DIAPH2 CES3 MAGEA12 TIMP2 GALNT16 PCNX2 SLC27A3 PDZD4 EGFR LSR IFITM1 SLF2 ADGRG1 F11R
TLL1 ANO2 FRAS1 WNT9A ZNF185 ASTN1 MC1R CDK14 ZXDA MTMR11 GABRE SCD FHOD3 MCTP2 COX6B2 CCDC127 PCLO AHRR EEF1A2 TP53INP2 RADX FAM171A1 ADD2 SGMS2 SLFN11
EFNA5 TRIM16L GRB10 SLITRK4 NELL2 NRP1 OPTN ELF4 RTL10 FBN2 CTDSPL APOBEC3C C21orf58 SPINK5 ATP6V0E2 ABCA8 FBXO25 ALPK2 CTC-295J13.3 TSPAN7 RIMS4 RTL8A SCCPDH PLEKHH2 HOXA11
SCHIP1 ITGA3 SSC5D ZBTB4 IGFBP4 TMOD2 MMP14 MCF2L NME4 SH3GL2 RTL8B CCDC14 LHFPL6 LGALS8 MTM1 NIBAN1 ADGRL2 NBEA DAP C1R NNT GDI1 PTGS1 MFGE8 LOX

Down-regulated or lower (250):
C1QBP, ABCF2, SLC17A9, NARS2, LAPTM4B, CLIP1, LGSN, FNBP1, PHB2, EXTL3, MRPL44, SRM, PAK1IP1, PAQR5, IDH3A, NLN, MXRA7, GIPC3, GEMIN5, FAM13A, WDR12, PLK2, ZNF618, RHOV, PDK1,
PPDPFL, GPR158, CARD14, LY6K, GAGE12C, NLRP1, ZNF831, ADCY3, SLC5A6, PTK2, OPN3, NOC2L, HSPD1, GALNT6, TRAP1, EPB41L3, GSTP1, ALPI, GABARAPL1, ALPL, CRACD, DEGS1, PEG10, CSMD1, PAPSS2,
GRK5, GSR, SH3D19, ADAM33, MYC, HOXD13, RHOBTB3, CTPS2, TGS1, GATM, NHS, SH3BP4, RLF, NT5C3B, ZNF808, RASA3, MFSD12, NUCLEOLIN, PNPLA4, RNF24, TAP2, ZNF875, ERRFI1, RDH10, MYO7B,
DAB2, PUS7, OSBPL10, CKAP4, XYLT1, NR4A3, KAZN, MRTO4, CLEC2B, SERPINI1, PTDSS1, SORD2P, MRPL13, NBPF3, CHRND, JPT2, KLRC3, WDR77, MTUS1, DDX31, STEAP4, PLD1, RASSF6, DPAGT1, PHKB,
NCS1, PRKX, DYNC2H1, ELOVL4, FSTL3, TMEM52B, GGA2, SLC35F2, ATP5MC3, ATP11A, RASGEF1B, TXN, STEAP3, PCOLCE, MAVS, CLU, TRIB1, KANK4, CTSC, CSPP1, TIMCC, POP1, SPATS2L, ANXA11, RSL1D1,
CLSTN1, NOP2, HSPA5, ADAMTSL4, MYO7A, RAB11FIP1, ZNF525, SCIN, MYO6, AKAP12, LY6E, TTC27, TUFM, ST3GAL4, RPF2, CYC1, SRC, RPS25, UTP20, IMP4, SH3RF1, MCM4, HK2, MTHFD1L, ICAM1,
NOP16, HMGA1, NUAK1, ETS1, EPDR1, IGF2BP2, CACNB2, PHKA2, CUL4A, SCARB1, PES1, CNN3, SFMBT2, NEK6, AIRIM, TNS1, AC011043.1, FARSB, LCN15, RPS6KA3, IFIH1, MYO1E, XAGE1B, ASAP2, SLC9B2,
EIF2S3, MAGEA3, RGS2, UBE4B, SMS, SLC2A3, PSME4, OSMR, WDR43, WNT10B, RBM47, KLHL8, TBC1D31, RPUSD4, NDUFB9, NOP58, DFFA, VARS1, AK2, CHD7, PLEKHA5, SSB, MAGEA1, IDH1, FERMT1,
RAI14, LNPEP, MAGEB2, DPH2, WDR75, GAGE12D, PTGES2, SLC22A3, SORD, LIPH, PRDX4, FOXC1, HDHD5, STAC2, EEIG2, AFF1, TBL1X, HSPA9, ZNF320, RFLNB, KDM1A, HSPE1, FHL2, TENM1, TXLNG,
TSLIG3A, SHROOM3, TPCN1, SLC1A3, ETNPPL, KYNU, POR, PDHA1, MAGEB1, PNPT1, MFF, SSX6P, CTH, GAGE2A, SLC7A2, THADA, NAP1L5, AGO2, VDAC1, ECPAS, A2M, SGK1, CLMP, XPO5, ERBB4
